Organism: Homo sapiens
Source: CM4AI KOLF21J CRISPRi Gene Perturbation Atlas, Harmonizome

Up-regulated genes (193):
CHMP4B, HLA-DQB2, ABCG5, TENT5D, CTXND1, CKM, FAM107A, ANXA8, C16orf54, MUS81, EP300, MYADM, CASQ1, TMEM132E, SYT15B, KRT81, IL2RA, AHCYL1, IZUMO3, HCRT, SLCO1C1, SHC4, ADAMTSL5, REELD1, MUC20,
LTF, PBRM1, SLC6A3, ABCA4, SRGN, CD79B, IGFL3, ZNF337, GJB1, RASSF6, OAS2, CARD18, GLYATL3, SRMS, NMBR, FAM135B, DCDC2B, ADGRL4, TRPM8, GPR62, SLFN5, GPR6, TBC1D28, HMGA2, EXOC3L1,
ENTPD7, SOST, H4C14, PYDC5, SMPD1, TFPI, MSX1, GDF10, ACOT1, ATP6V0D2, RBMX, PNPLA1, NRAP, GPRIN2, GRXCR2, FCER1G, ADORA1, DRD1, HTR3E, PAX5, BFSP2, AKAP17A, GJC2, ZNF292, IRX1,
IL18, LOC124903233, INMT, FGF1, ASGR2, BAZ2B, BPIFC, KLB, ANKRD36C, SAG, SLC39A12, LAMP5, FANCB, LAMA4, URB1, EDN1, CCR9, ICAM5, OPRM1, HEATR9, GRPEL2, CNTNAP2, AMBP, KCNA6, CMIP,
GATA3, OAS3, CES5A, ADCY4, CHAT, KLF17, MAGIX, WDR87, PABIR3, TCOF1, FRMPD2, WNT8A, PCDHA1, NDP, RTL5, TMPRSS4, GPR179, IL37, NYX, KLRK1, PLXNB3, ARHGAP11B, HSD17B13, AQP8, MEIKIN,
GAL3ST4, LY6G5C, SIX3, PARP3, ACVRL1, AICDA, B4GALNT3, OVOL3, SLC5A2, CALHM3, POPDC2, C10orf143, ASPA, PPM1B, SAMD11, HHLA2, KLK5, ARFGEF3, YOD1, SLC2A5, PLB1, MYOC, DLAT, ISLR, RAB7B,
ARL5C, MDFIC2, C19orf25, SLC25A25, SPMIP3, DUSP29, GSTT2B, PRRT1, GJD2, LTB4R2, AXDND1, VSIG10L2, MAB21L2, H2BC1, CATIP, CATSPER1, SPMIP10, CXCL16, CCDC152, RAPSN, APOL1, ZBED6, SCN3B, SERPINF2, LY6G6D,
AVPR1A, SYNE3, NDUFAF2, ALOX5AP, PRB1, HTR4, SPC24, PDF, C17orf78, TMIGD2, OR2AJ1, DNAJC5, C2CD4C, CSF3R, C2orf80, R3HDML, DNAJC5B, CX3CR1

Silenced gene: HLX
